A-Vietnam-1203_CIP048_RG4-2004(H5N1)HAAvirmut_7day-MOI-10^4_None_GSE37572
Homo sapiens, Harmonizome dataset GEO Signatures of Differentially Expressed Genes for Viral Infections

Study: GSE37572
Link: http://www.ncbi.nlm.nih.gov/geo/query/acc.cgi?acc=GSE37572
Set type: virus perturbation
Association: gene-virus associations by differential expression of gene following viral infection
Measurement: gene expression by microarray

Increased expression (300):
TOR2A, HMGA1, CENPL, C1QA, HELB, IPO5, EDEM1, DNMT1, GUSB, CD2BP2, CEP170, GALNT10, HCFC1, GRK2, AKT1, PARVG, CAPG, ASCC3, E2F8, STK26, NCAPD2, HASPIN, EVI2B, UCP2, EEF1G,
EIF5B, TKFC, DCTN5, SLC39A1, RFC5, PRR11, TLR8, CYFIP2, SLA2, TMEM106A, SPAG5, MOB3A, FIGNL1, MED9, TICRR, PLD4, LAT2, HCLS1, ESPL1, MCM10, PRIM1, C6orf47, C1QB, ALG5, TTLL12,
JAML, NUSAP1, NLRC3, KNL1, FZR1, POLR3C, NCAPG2, COTL1, RGS19, SGO1, PDCD1, UBE2L3, CTSB, RAB8A, CENPF, TREM2, ARHGEF39, POLE, CASP7, MPEG1, BRIP1, RACGAP1, TPMT, NUP50, SDF2L1,
MIS18BP1, FIRRM, WDR26, ITGB2, NCOA3, CDCA5, ZDHHC2, CTBS, CCNB1, BUB1B, LRCH4, KIF18B, FNBP1, GALNT12, TNFRSF11A, PHF19, AP1S1, WDR55, MCM6, AURKA, UBE2T, DEPDC1B, SLC36A1, GTF3A, PSMA7,
UMPS, SZRD1, GEN1, NOCT, MANF, TIPE2, FUBP1, DNAJC13, RGS14, BRI3BP, ZBTB1, PAK1, CDCA8, KMT5A, COX5A, ZNF593, RPL36AL, DEF6, AKIRIN1, RASAL3, PPP1CA, EXO1, MICAL1, CDC20, LOC81691,
IKZF3, ARPC3, NSMAF, LAG3, ASPM, CTPS2, CSTB, VPS53, ERI1, CYBA, DDX10, SLBP, CCNA2, CD6, CALML5, PAX2, EIF3C, SIGLEC1, INCENP, FANCM, ABI3, GFI1, MKI67, CCDC97, ZC3HAV1,
DDX21, LYPLA1, UBE2C, PRMT2IP, MPPE1, CLINT1, TK1, FANCI, CALHM6, ANLN, CASP1, SCYL2, DNAJC2, LCK, CD180, RSPRY1, APOBEC1, NCAPG, VAV1, GINS3, NMT1, ZNF414, CHAF1B, TLR2, SNX12,
PTK2B, SLC2A3, CD68, LY96, TUBB, MCM5, OIP5, SPTY2D1, ANAPC7, TUBB4A, CENPE, BRCA1, LRR1, MYCBP2, IQGAP2, RAB10, APRT, MCM7, MED19, OAS1, ARHGAP9, TRAIP, CEP55, PACS2, PYCARD,
GFER, BANF1, SRA1, CDKN3, USP3, PWP1, FCGR1A, MCTS1, CCNG1, STIL, HMOX2, KCNN4, FES, POLE2, NSL1, DIS3, GRAP2, SELPLG, CTSS, ZNHIT1, EXOSC4, HTRA2, UBE2F, PTPRCAP, SLAMF8,
FAM78A, MLH1, TPX2, DPY19L1, PIK3CD, LTO1, ATP6V0A2, WDR46, TRIP13, LDLRAP1, NOD2, NUAK2, MYBL2, ASF1B, PKP3, TNFRSF14, MRPL13, LAT, TMEM126A, CCNE1, NCAPH, FASLG, NUBP1, DOCK10, RUNX2,
EZH2, EPSTI1, RFWD3, LIG1, FXYD5, LNPEP, BZW1, CDCA7, EIF2S3, UNC93B1, CKAP2L, MMP14, TOX, IL12RB1, TTF2, CXCL16, C15orf40, UBE2L6, LACTB2, MRPL40, NANS, HERC4, SSR4, IMPA2, ARHGDIA,
SLC33A2, FMN1, ACSBG1, TUBB2A, RAD54B, KIF21B, COPS6, PSTPIP1, FCER1G, RPF2, S100A14, TLN1, CDC7, KIF23, TYMS, UTP23, AGAP2, GPNMB, NCF1, DIAPH3, LEPROTL1, HELLS, C5AR1, ERAP1, PRPF38A

Decreased expression (300):
IFT56, ACADM, STX12, VAPA, PHTF1, WDR35, KCNS3, ABHD4, NUDT4, ODAD2, APPL2, ZC3H11A, SLAIN2, CLIP1, AGTR1, ROCK1, PCM1, GSK3B, PPM1A, NEK9, HMBOX1, FYCO1, DOCK9, BAZ2B, NBEA,
FAM168A, PTPRG, RSPH3, NEGR1, AKAP11, GDPD3, GNG11, PCDHB14, PCNX1, GNAQ, MMGT1, ZMYM3, SERTAD2, JAG1, RPL10, QSER1, KIAA1328, SLC5A12, PRKD1, ZNF76, LCOR, ESR2, SLC9D1, HUWE1, CALCOCO1,
DIXDC1, SLC44A1, SVIL, ZNF711, TOM1L2, EDIL3, EDN3, RBBP9, DMAC2L, MYPOP, PCDHB11, FIGN, DYNC2H1, MRPS31, CEP63, ARHGAP31, MAP4K5, SNRK, SLC4A4, FAM162A, PGM5, DIPK2B, CCDC138, SLMAP, RARB,
CSPP1, RASSF3, FBXL16, MIB1, GOLGA4, PJA2, KMT5B, FBXO30, CLK1, IL11RA, ART4, GID4, PPP4R4, TXNDC2, DEGS1, NGRN, MTMR12, TUSC3, PHLPP1, SLC48A1, GLT8D1, ANGEL2, KBTBD3, CAMSAP2, CCDC39,
AMZ2, DAB2IP, SMYD3, BNIP3L, FOXA1, LCA5, MIGA1, TRIB2, SYT14, MAPK8IP1, SELENOF, POSTN, ZNF267, GBF1, DCDC1, MMUT, PNPLA8, FAM76A, SAMD5, SNRPN, ZMYND11, PPM1B, MACROD1, RAB27B, INSR,
BACE1, PCDH17, ANKRD13A, TOGARAM1, EMC6, PHIP, FARP2, SNX29, VEZF1, CPN1, TUBGCP3, PCDHAC2, COL27A1, PGRMC1, BKGD, PIBF1, FBXO33, MOSMO, UQCRC2, BPNT1, CPLX2, RER1, PCDHB8, CLEC4G, NAP1L3,
CDC73, UPF3B, ARF3, ARHGAP5, STMN2, SNX13, NETO1, BAG1, MCF2L, HERPUD2, MYO6, PHLDA2, CTNNB1, HS6ST2, PABPN1, DENND5A, BMPR2, LRRC18, PLAGL1, IQSEC1, DCAF6, TRAPPC6B, KIAA0825, MPPED2, GSG1L,
GATA2, TOPORS, PKIA, LGI4, NEK1, OSBPL2, SCAF8, ZMYM5, PTPRU, ADAM28, PKP4, KLF12, CERT1, FMO1, PCYT1A, UBR1, PHEX, FAM135A, SYT10, BCAS1, DRC11, CLEC16A, MAFA, FTO, SETD2,
SECISBP2L, CD9, DOCK7, ADARB1, ANGPT1, KDSR, RPGR, RCN2, SLC1A2, KITLG, PDZD2, CNTN1, SCAPER, EMC7, KCNK2, AGBL3, SORD, PDE8B, KLHL7, ABHD3, DDC, RO60, RPL7, RBSN, CCNT2,
CAB39L, GLT8D2, ETS2, MEIS2, LOC102723545, SCRN3, TBX3, PPP1R37, CRIM1, KLHL21, IFT122, RAB11B, ACSL3, FAM3A, CYP39A1, HEBP2, RTN2, REV1, SOWAHA, PCCB, UNC45B, PIR, NTN4, TRAF6, DPF3,
CLXN, MAPRE1, ZEB1, UNC79, ODR4, ZBTB44, HADHB, DOCK6, PAICS, BMP6, PLCE1, ENPP5, SYNE1, PIAS2, FZD4, EFNB2, PTP4A1, FTSJ1, FBXL7, CLPB, ARHGAP21, IGF1R, MED25, GUCY1A1, ZDHHC3,
INSIG2, CPB1, MARCHF4, TSPYL4, SLC38A4, SPATA17, PCYOX1, PPP1R42, CCNY, EIF1AY, DLG1, LMOD1, NAF1, KIAA0586, HSBP1, C2orf42, DGKH, WWC2, ZNF627, NOL7, RAB6A, HNRNPH3, TJP1, SCAI, CNTLN
